DNAJB6
Homo sapiens, Harmonizome dataset CM4AI KOLF21J CRISPRi Gene Perturbation Atlas

DnaJ (Hsp40) homolog, subfamily B, member 6. This gene encodes a member of the DNAJ protein family. DNAJ family members are characterized by a highly conserved amino acid stretch called the 'J-domain' and function as one of the two major classes of molecular chaperones involved in a wide range of cellular events, such as protein folding and oligomeric protein complex assembly. This family member may also play a role in polyglutamine aggregation in specific neurons. Alternative splicing of this gene results in multiple transcript variants; however, not all variants have been fully described. [provided by RefSeq, Jul 2008] (NCBI Entrez Gene Database, 10049)

Set type: gene perturbation
Association: gene-gene perturbation associations by differential expression of gene A following perturbation of gene B
Measurement: gene expression by RNA-seq

Increased expression (261):
SLC5A7, TKTL1, FETUB, GDNF, ASB12, RSPO3, SCNN1G, C11orf86, ARHGEF15, TRPV3, MS4A15, OR2AG1, SPDYE4, AZGP1, MS4A4E, NIPSNAP3B, PI16, DUXB, NPPC, BSND, NXPH4, UGT1A9, PCDHB4, FOXA2, CELA1,
C8orf74, WFDC13, ICAM2, TNS2, OPN1SW, PPP1R3C, TGM7, TGM6, GABRG1, CCNO, AGBL4, SPDEF, PCDHGA12, EMCN, SHE, SPINK14, TREML1, CRYGB, RASSF6, PTGS2, MYO16, SMLR1, C2orf78, PRR22, RNF148,
LOC107986837, AANAT, CCER2, TRPC7, HEY1, DUSP2, C9orf43, IFIT1B, OR1C1, GC, XKRX, PROP1, MCHR1, TLE7, PRR20G, MAP3K4-AS1, NOTCH2NLB, C8orf90, C17orf113, RHEX, H3C14, ERFE, AJM1, GUCY1A1, UGT2B4,
CNGA3, C3orf80, NPHP4, CHRD, NXPE2, IRF5, VIT, MAP1LC3C, USH1G, SYCP2, SIX3, MSX2, ZIC4, SIM2, LTB, NPIPB7, BLNK, EXOC3L1, KCNT1, KLRF1, MC1R, MIA, SLC45A2, TLR8, CD5,
CPSF4L, WFDC6, GFRAL, FOXP2, KCNV1, CRYBA1, CABP7, NIPAL4, AKNAD1, BSPH1, PLA2G4E, SPRN, TSPAN32, FOSB, BCL2A1, GDPD3, MSMP, NKX6-1, CXCR2, CRHBP, C11orf91, DNAH12, GLOD5, MRGPRE, CDHR5,
EME2, NR5A1, RSAD2, TMEM132D, LCN2, TCAP, CCDC154, PRSS55, DMTN, SLC11A1, ABCA10, KLK12, SFRP5, TTC29, SMPD1, OR56B1, SFRP4, ITPKA, TEX29, ADRA2A, CD8B, IL5RA, RIIAD1, GSDMA, GH1,
PSORS1C1, PLGLB1, CAGE1, SFTA2, PIK3C2G, ACKR1, TEKT5, IRGM, LST1, CWH43, ZCCHC12, P2RX6, SIAH3, DSC1, POM121L2, EXD1, TKT, USP34, UCHL3, RPS14, PBX1, FBP2, SLIT2, GLT8D2, C1QTNF12,
APOBEC2, CFAP221, PLEKHN1, LBP, CDH6, CCDC196, C20orf204, CNTD1, MYO5C, LMNB2, ZNF398, DEMA1, SNRNP25, TMEM260, RNF217, MUC12, NFIC, NR3C1, MYO1B, MTIF3, DMPK, BRD9, GPR82, SLC2A7, GBX2,
PLPP1, PKLR, FLVCR1, IFITM1, POLR1E, GYG2, H3C4, SLC16A12, CDK20, MCCC2, CSNK1E, ACADL, CTSV, KIAA0825, CILK1, TIMMDC1, RIMS2, CD96, CCT7, TRAM1, TPT1, NAIF1, RPS19, CHGA, PUM2,
CFDP1, TP53RK, AKAP5, YAF2, NBPF20, GALNT4, LINC02983, PLEKHH3, EBF1, MXD4, TMSB4X, ZNF718, MKRN2OS, PAFAH1B1, ATP1A1, SKP1, QRSL1, COL5A2, KLHL42, SPTBN4, SRXN1, DCAF10, IL17RB, JAGN1, NUP93,
SLC5A4, PANX1, VTI1B, HEY2, ATPAF1, NCAM2, GATB, ENTPD6, RPL3, TLE1, SLCO6A1

Decreased expression (142):
- DGKG (diacylglycerol kinase gamma)
- CYSRT1 (cysteine rich tail 1)
- RABGGTA (Rab geranylgeranyltransferase subunit alpha)
- MANEAL (mannosidase endo-alpha like)
- KCTD19 (potassium channel tetramerization domain containing 19)
- TCF24 (transcription factor 24)
- PPP1R3E (protein phosphatase 1 regulatory subunit 3E)
- MAT1A (methionine adenosyltransferase 1A)
- ADAM21 (ADAM metallopeptidase domain 21)
- DNAJB6 (DnaJ heat shock protein family (Hsp40) member B6)
- F7 (coagulation factor VII)
- TLDC2 (TBC/LysM-associated domain containing 2)
- PRODH (proline dehydrogenase 1)
- ATP8B4 (ATPase phospholipid transporting 8B4 (putative))
- HCST (hematopoietic cell signal transducer)
- ARGFX (arginine-fifty homeobox)
- IGFBP7 (insulin like growth factor binding protein 7)
- NPR3 (natriuretic peptide receptor 3)
- DKK2 (dickkopf Wnt signaling pathway inhibitor 2)
- NACAD (NAC alpha domain containing)
- SPTBN5 (spectrin beta, non-erythrocytic 5)
- PCDHGB7 (protocadherin gamma subfamily B, 7)
- GPNMB (glycoprotein nmb)
- UTS2B (urotensin 2B)
- RAPSN (receptor associated protein of the synapse)
- SERPINI2 (serpin family I member 2)
- FAM43B (family with sequence similarity 43 member B)
- HSPB6 (heat shock protein family B (small) member 6)
- RASA4 (RAS p21 protein activator 4)
- SPATA16 (spermatogenesis associated 16)
- TUBA4B (tubulin alpha 4b)
- BCAN (brevican)
- HPSE (heparanase)
- KY (kyphoscoliosis peptidase)
- TENT5D (terminal nucleotidyltransferase 5D)
- NOXA1 (NADPH oxidase activator 1)
- JOSD2 (Josephin domain containing 2)
- TNFAIP3 (TNF alpha induced protein 3)
- ALPK2 (alpha kinase 2)
- PTH2 (parathyroid hormone 2)
- ZBTB42 (zinc finger and BTB domain containing 42)
- CC2D2B (coiled-coil and C2 domain containing 2B)
- CD19 (CD19 molecule)
- SDS (serine dehydratase)
- OR52H1 (olfactory receptor family 52 subfamily H member 1)
- FCER1G (Fc epsilon receptor Ig)
- CHST14 (carbohydrate sulfotransferase 14)
- RBM11 (RNA binding motif protein 11)
- CDH23 (cadherin related 23)
- APOBEC3B (apolipoprotein B mRNA editing enzyme catalytic subunit 3B)
- MAP1LC3B2 (microtubule associated protein 1 light chain 3 beta 2)
- TRPM4 (transient receptor potential cation channel subfamily M member 4)
- KLC3 (kinesin light chain 3)
- ZNF470 (zinc finger protein 470)
- PEX11A (peroxisomal biogenesis factor 11 alpha)
- GTF3A (general transcription factor IIIA)
- HIC2 (HIC ZBTB transcriptional repressor 2)
- RAB1B (RAB1B, member RAS oncogene family)
- ZNF2 (zinc finger protein 2)
- PRKCD (protein kinase C delta)
- OBSCN (obscurin, cytoskeletal calmodulin and titin-interacting RhoGEF)
- CC2D1A (coiled-coil and C2 domain containing 1A)
- TRAF5 (TNF receptor associated factor 5)
- AFF3 (ALF transcription elongation factor 3)
- PHF21B (PHD finger protein 21B)
- GREB1L (GREB1 like retinoic acid receptor coactivator)
- GNG10 (G protein subunit gamma 10)
- CASKIN2 (CASK interacting protein 2)
- GTPBP4 (GTP binding protein 4)
- RCC1 (regulator of chromosome condensation 1)
- NUP155 (nucleoporin 155)
- H2AC20 (H2A clustered histone 20)
- SIKE1 (suppressor of IKBKE 1)
- PSMD2 (proteasome 26S subunit ubiquitin receptor, non-ATPase 2)
- NEFL (neurofilament light chain)
- PIDD1 (p53-induced death domain protein 1)
- NECAB3 (N-terminal EF-hand calcium binding protein 3)
- TIMM22 (translocase of inner mitochondrial membrane 22)
- GCFC2 (GC-rich sequence DNA-binding factor 2)
- CHD9NB (CHD9 neighbor)
- ARL2 (ARF like GTPase 2)
- BRPF3 (bromodomain and PHD finger containing 3)
- SNAP25 (synaptosome associated protein 25)
- CRMP1 (collapsin response mediator protein 1)
- FANK1 (fibronectin type III and ankyrin repeat domains 1)
- NDUFS5 (NADH:ubiquinone oxidoreductase subunit S5)
- ALKBH3 (alkB homolog 3, alpha-ketoglutarate dependent dioxygenase)
- SLC26A3 (solute carrier family 26 member 3)
- JAKMIP3 (Janus kinase and microtubule interacting protein 3)
- VSTM2B (V-set and transmembrane domain containing 2B)
- ADGRD2 (adhesion G protein-coupled receptor D2)
- MROH6 (maestro heat like repeat family member 6)
- SEPHS2 (selenophosphate synthetase 2)
- KHDC4 (KH domain containing 4, pre-mRNA splicing factor)
- FGF12 (fibroblast growth factor 12)
- SEMA5A (semaphorin 5A)
- SPEF2 (sperm flagellar and cilia associated 2)
- MTHFD2 (methylenetetrahydrofolate dehydrogenase (NADP+ dependent) 2, methenyltetrahydrofolate cyclohydrolase)
- IPCEF1 (interaction protein for cytohesin exchange factors 1)
- APC2 (APC regulator of Wnt signaling pathway 2)
- EIF4G1 (eukaryotic translation initiation factor 4 gamma 1)
- AP1B1 (adaptor related protein complex 1 subunit beta 1)
- TUBGCP2 (tubulin gamma complex component 2)
- SDR42E1 (short chain dehydrogenase/reductase family 42E, member 1)
- MON1A (MON1 vesicular trafficking associated A)
- TP53TG5 (TP53 target 5)
- NECAB2 (N-terminal EF-hand calcium binding protein 2)
- BCORL1 (BCL6 corepressor like 1)
- ZNF22 (zinc finger protein 22)
- MAT2A (methionine adenosyltransferase 2A)
- ST7 (suppression of tumorigenicity 7)
- TRIM5 (tripartite motif containing 5)
- SHC3 (SHC adaptor protein 3)
- OPLAH (5-oxoprolinase, ATP-hydrolysing)
- TPH2 (tryptophan hydroxylase 2)
- NDUFS3 (NADH:ubiquinone oxidoreductase core subunit S3)
- PAK4 (p21 (RAC1) activated kinase 4)
- PCLO (piccolo presynaptic cytomatrix protein)
- RHOBTB3 (Rho related BTB domain containing 3)
- HYKK (hydroxylysine kinase)
- SEMA6C (semaphorin 6C)
- CRIPTO (cripto, EGF-CFC family member)
- WWC1 (WW and C2 domain containing 1)
- CCDC66 (coiled-coil domain containing 66)
- SFT2D3 (SFT2 domain containing 3)
- MAP2K7 (mitogen-activated protein kinase kinase 7)
- COL21A1 (collagen type XXI alpha 1 chain)
- ATP6V0A2 (ATPase H+ transporting V0 subunit a2)
- ZDHHC22 (zDHHC palmitoyltransferase 22)
- CHD9 (chromodomain helicase DNA binding protein 9)
- LIG4 (DNA ligase 4)
- ADD2 (adducin 2)
- ZBTB40 (zinc finger and BTB domain containing 40)
- GPC5 (glypican 5)
- BAG5 (BAG cochaperone 5)
- CACUL1 (CDK2 associated cullin domain 1)
- SUDS3 (SIN3A corepressor complex component SDS3)
- SLC67A2 (solute carrier family 67 member 2)
- CHCHD10 (coiled-coil-helix-coiled-coil-helix domain containing 10)
- FGF11 (fibroblast growth factor 11)
- ABHD6 (abhydrolase domain containing 6, acylglycerol lipase)
- MRGPRF (MAS related GPR family member F)
